Fumaric acid_SW48
Homo sapiens, Harmonizome dataset Tahoe Therapeutics Tahoe 100M Perturbation Atlas

Fumaric acid perturbation in SW48 cell line (Tahoe Therapeutics)

Set type: drug perturbation
Association: gene-drug perturbation associations by differential expression of gene following drug perturbation
Measurement: gene expression by RNA-seq

Increased expression (100):
SLC2A1 EEF2 EZR NR4A1 GPRC5A RPL3 HSPA8 SRRM2 HNRNPA1 EPHA2 PLAUR MYH9 MGAT5 CD9 EEF1A1 FOSL1 ANXA1 EGR1 PPFIBP1 SEMA3B LAMC2 MPRIP EEF1G ANKRD11 FERMT1
ANXA11 LOC112694756 PTMA KRT8 NIBAN2 NONO ACTN4 LRP8 DSPP RPL4 AREG SET MIDEAS BMP4 LOC102724023 HNRNPA2B1 NCOR2 NDRG1 HSPA9 AXIN2 HSP90AB1 FAT1 TNIP1 PFKP TAF15
ITPRID2 PLEC DDIT4 ARGLU1 P4HA1 NUMA1 EIF4B RPS3 SNX9 HLA-B ITGB4 LAMB3 S100A6 PPP2R2A RPS17 RPS18 IGFBP3 APP LMNA TCF7L2 SND1 SREBF2 EIF4H MTUS1 CHD7
NR4A2 SORL1 MYO5B TSC22D2 EIF4G1 TBCD MTHFD2 RPL37 HNRNPA3 PNN FLNA HUWE1 SCD UBR4 BCL9L KDM6A PCBP2 OGT ACTG1 GNPDA1 NOLC1 KLF3 SF1 TPM4 VEGFA

Decreased expression (100):
HSPA5, GAPDH, CD55, IER3, TPT1, HSP90B1, VCL, IARS1, RPS24, GPHN, EGFR, HSP90AA1, MTAP, IMMP2L, FHL2, GOLGA4, GDF15, CANX, COG5, CDK13, ANKRD17, SGPP2, NIPBL, ZSWIM6, ITGA2,
ARL6IP1, CAMKMT, RPL34, TOP1, TNPO1, RAB10, RTN3, TTC3, SEC24D, CCSER1, BRAF, MAP4, RPLP1, HMGA1, ECT2, GBE1, SEC31A, COPB2, TAX1BP1, EXOC6B, RPS6KA3, LRPPRC, ASNS, SLC12A2, RPS15,
TAF1D, UBC, TAS2R14, R3HDM1, AP3B1, RAB7A, EFNB2, HMGB1, ERC2, CCT6A, TARS1, MON2, MKLN1, PDE4D, SLC7A11, RBM25, PPP1CC, MBNL1, ARMH4, HSPD1, DSG2, ANKHD1, TAOK1, ZMYM2, RALGAPA1,
GMDS, PAN3, ARF1, LRBA, VTI1A, ZNF431, SLCO1B3, DIAPH2, PTGES3, GCC2, MPP2, DEK, EFNA5, CD44, DSCAM, TCF12, GNAT3, GLCCI1, RPS8, DDX56, FNDC3A, PCNX4, KITLG, RPS11, COG6
